Organism: Homo sapiens
Source: Harmonizome dataset LINCS L1000 CMAP Chemical Perturbation Consensus Signatures
Set type: small molecule perturbation
Association: gene-small molecule associations by differential expression of gene following small molecule perturbation
Measurement: gene expression by L1000 assay

Increased expression (28):
- CSNK1E (casein kinase 1 epsilon)
- PAK1 (p21 (RAC1) activated kinase 1)
- IL1B (interleukin 1 beta)
- ITGB6 (integrin subunit beta 6)
- ITGA2 (integrin subunit alpha 2)
- KDELR3 (KDEL endoplasmic reticulum protein retention receptor 3)
- DUSP6 (dual specificity phosphatase 6)
- PLAU (plasminogen activator, urokinase)
- SLC6A2 (solute carrier family 6 member 2)
- DUSP4 (dual specificity phosphatase 4)
- PLEK2 (pleckstrin 2)
- SLC2A10 (solute carrier family 2 member 10)
- CAMK2N1 (calcium/calmodulin dependent protein kinase II inhibitor 1)
- IL1A (interleukin 1 alpha)
- DNM1L (dynamin 1L)
- TTC3 (tetratricopeptide repeat domain 3)
- CDCP1 (CUB domain containing protein 1)
- TGFBI (transforming growth factor beta induced)
- G0S2 (G0/G1 switch 2)
- DCBLD2 (discoidin, CUB and LCCL domain containing 2)
- FRYL (FRY like transcription coactivator)
- GNB1 (G protein subunit beta 1)
- LAMC2 (laminin subunit gamma 2)
- VEGFC (vascular endothelial growth factor C)
- EGR1 (early growth response 1)
- SH3BGRL3 (SH3 domain binding glutamate rich protein like 3)
- POLDIP2 (DNA polymerase delta interacting protein 2)
- PYGL (glycogen phosphorylase L)

Decreased expression (11):
- ADRB2 (adrenoceptor beta 2)
- TSC22D3 (TSC22 domain family member 3)
- PRKAG2 (protein kinase AMP-activated non-catalytic subunit gamma 2)
- GADD45B (growth arrest and DNA damage inducible beta)
- SLC1A3 (solute carrier family 1 member 3)
- RPUSD2 (RNA pseudouridine synthase domain containing 2)
- AEN (apoptosis enhancing nuclease)
- PIK3C2B (phosphatidylinositol-4-phosphate 3-kinase catalytic subunit type 2 beta)
- CIAPIN1 (cytokine induced apoptosis inhibitor 1)
- ABHD4 (abhydrolase domain containing 4, N-acyl phospholipase B)
- MAMLD1 (mastermind like domain containing 1)

Gene list: hydroxyprogesterone-caproate
